Gene set: GSE110178 4 V 7 TRANYLCYPROMINE MOUSE (part 1 of 2)
Species: Mus musculus
Database: Enrichr library RummaGEO DrugPerturbations 2025
Study: GSE110178
Set type: genes differentially expressed after treatment with a drug or compound
Resource: https://rummageo.com/

Up-regulated or higher (1594):
2900026A02Rik, Aaas, Abcb10, Abcb1b, Abcc4, Abcd3, Abcg2, Abi2, Abl1, Abl2, Ablim1, Actg1, Actr1b, Acvr1b, Acvr2a, Acvrl1, Adam17, Adam32, Adam8, Adam9, Adamts20, Adamts3, Adcy6, Add2, Adgra2,
Adgra3, Adgre1, Adgrg1, Adgrg2, Adgrg5, Adgrg6, Adgrl1, Adgrl2, Adk, Adora2b, Aebp2, Aen, Afap1l1, Aff3, Agpat4, Agpat5, Agrn, Ahcyl2, Ahdc1, Ahi1, Prg3, Aim2, Ak1, Ak4, Akr1a1,
Akt3, Alas2, Aldh1l2, Alg11, Alox5, Als2, Amigo2, Amot, Amotl1, Ank, Ank3, Ankrd33b, Ankrd34a, Ankrd35, Anks6, Ano10, Ano3, Anpep, Anxa1, Anxa6, Ap3b1, Apbb1, Aplp1, Appbp2, Aqp9,
Arfgef3, Arhgap12, Arhgap23, Arhgap28, Arhgap29, Arhgap32, Arhgap35, Arhgap5, Arhgap6, Arhgef12, Arhgef17, Arhgef19, Arhgef40, Arhgef9, Arid5a, Arid5b, Arl10, Arl4c, Arl6, Arl8b, Armcx2, Armcx4, Armh1, Arnt2, Arpp19,
Asb1, Asb2, Asph, Ass1, Asxl3, Atcay, Atf6, Atmin, Atp10a, Atp1a1, Atp1b3, Atp2a2, Atp2b4, Atp2c1, Atp5f1c, Atp6v0a1, Atp6v1d, Atp6v1g1, Atp9a, Atrx, Atxn10, Auts2, Aven, B3gnt6, B3gnt7,
B4galnt3, B4galt4, Bach2, Basp1, Bbc3, Bbs1, Bbx, Bcam, Bcar3, Bcat1, Bcl2, Bcl2l1, Bcl2l11, Bclaf1, Bend4, Bex3, Bik, Bin1, Bloc1s2, Bmp1, Bmp2k, Bmp7, Bmp8a, Bmpr2, Bod1,
Bpnt1, Brinp1, Brpf3, Bsn, Bspry, Btaf1, Btbd7, Btla, Btn2a2, Bysl, Bzw2, C1qtnf6, C2cd5, C3ar1, Ca5b, Ca8, Cacng8, Cad, Cadm4, Calcrl, Calml4, Calr, Camk1d, Camk2d, Camkv,
Cand2, Capg, Capn2, Capn5, Card11, Card6, Cask, Cavin1, Cbx1, Cbx5, Ccdc102a, Ccdc112, Ccdc178, Ccdc186, Ccdc85c, Ccdc88a, Ccdc92, Ccl28, Ccnb1ip1, Ccnd3, Ccng1, Ccnyl1, Ccp110, Ccr2, Ccr3,
Ccser1, Cct3, Cct6a, Cd151, Cd200, Cd200r1, Cd27, Cd2ap, Cd300c, Cd34, Cd48, Cd53, Cd55, Cd81, Cd83, Cd9, Cd93, Cdc42bpa, Cdc42bpb, Cdc42ep1, Cdh2, Cdh3, Cdh9, Cdk17, Cdk2ap1,
Cdk8, Cdkl5, Cdkn1a, Cdkn2b, Cdkn2c, Celf1, Celsr2, Cemip, Cep170, Cep170b, Cep78, Cep85l, Cfap20dc, Cfap36, Cfap97, Cfl2, Cftr, Ch25h, Chd3, Chl1, Chrm4, Chrnb1, Cibar1, Cisd1, Ckap4,
Ckb, Cldn1, Cldn12, Cldn7, Cldnd1, Clec4d, Clip2, Clip3, Clip4, Clnk, Clstn3, Clu, Cma1, Cmtm4, Cmtm8, Cnbp, Cnn3, Cobll1, Col18a1, Col19a1, Col2a1, Col4a1, Col6a1, Col6a3, Cops4,
Copz2, Cox16, Cox4i2, Cpa3, Cpne8, Cpped1, Cps1, Cpz, Cracd, Creb3, Crem, Crip1, Crispld2, Crk, Crlf3, Crtap, Csad, Csf2rb, Csgalnact1, Csnk1e, Csrnp1, Csrp1, Csrp2, Cstpp1, Ctdp1,
Ctf1, Ctnna1, Ctnna2, Ctnnb1, Ctnnd1, Ctr9, Ctsl, Cttnbp2nl, Ctxn1, Cul7, Cux1, Cxcl14, Cxcr2, Cxxc5, Cyb5b, Cyp1b1, Dab2, Dact2, Dapp1, Dazap1, Dbn1, Dcaf12, Dcaf5, Dcakd, Dcbld2,
Dclk2, Dcp1a, Ddah2, Ddias, Ddx1, Ddx21, Ddx4, Ddx5, Decr1, Degs1, Dennd2c, Dgki, Dglucy, Dhh, Dhx9, Diablo, Diaph2, Dipk1b, Dkk2, Dlg3, Dlk1, Dlx3, Dmkn, Dmtf1, Dna2,
Dnaja1, Dnajb5, Dnajc1, Dnajc10, Dnajc21, Dnase2b, Dnm2, Dnmt3a, Dnmt3b, Dntt, Dpf2, Dram1, Dse, Dspp, Dtd1, Dtna, Dtnbp1, Dtx4, Dusp16, Dusp18, Dusp3, Dusp4, Dvl1, Dynll2, Dyrk3,
Dysf, Dzip3, Ebpl, Eda2r, Edem3, Eea1, Eed, Eef1g, Eef2k, Eeig2, Efhc2, Efna4, Efs, Egfl7, Egln3, Ehd2, Ei24, Eif1ad, Eif2d, Eif3m, Eif4a1, Eif4b, Eif5a2, Elf2, Elfn1,
Elmo2, Elovl4, Eml2, Eml4, Eml5, Emp1, Enah, Enc1, Endod1, Eno2, Entrep1, Hlf, Epb41l1, Epb41l4b, Epb41l5, Epcam, Epcip, Epdr1, Epha2, Epha3, Epha7, Ephb2, Epm2aip1, Epor, Epsti1,
Ercc5, Erg, Erich2, Erlin2, Errfi1, Esm1, Espn, Esr2, Esrp2, Esyt1, Esyt3, Erf, Etnk1, Etv5, Evi5, Exoc3, Exoc3l2, Exoc4, Ext1, Extl3, Ezh2, Ezr, F11r, F2r, F2rl1,
F2rl2, Faah, Fads1, Fads3, Fam117a, Fam135a, Fam168a, Fam171a2, Fam174b, Fam20b, Fam32a, Fancb, Far2, Fat2, Fbn2, Fbxo10, Fbxo17, Fbxo28, Fbxo45, Fbxo8, Fcer1a, Fem1b, Fermt2, Fetub, Fgd1,
Fgf1, Fgf3, Fgf8, Fhl2, Filip1l, Fkbp1a, Fkbp3, Flrt2, Flrt3, Flt1, Flt3, Flywch1, Focad, Fosl2, Foxa1, Foxd1, Foxf1, Foxj3, Foxp1, Frem2, Frk, Frmpd1, Frrs1, Frs2, Frzb,
Fscn1, Fst, Fth1, Fubp1, Fubp3, Fxr2, Fyb1, Fyn, Fyttd1, Fzd4, Fzr1, Gabpb1, Galnt1, Galnt6, Galnt7, Garem1, Garem2, Garre1, Gas2l1, Gas2l3, Gask1b, Gata1, Gata2, Gch1, Gcnt1,
Gcnt2, Gdi1, Gdpd2, Gemin8, Gfi1b, Gfod1, Gfpt1, Ggact, Gimap1, Gja1, Glb1l2, Glg1, Gli3, Glis2, Glp1r, Glrx3, Gmnn, Gna15, Gnai1, Gnaq, Gnl3l, Gnptab, Gns, Golm1, Golm2,
Golt1b, Gp1ba, Gpam, Gpat3, Gpc1, Gpc3, Gpr12, Gpr162, Gpr171, Gpr3, Gpr39, Gpr68, Gpr85, Gprasp3, Gramd1c, Grb10, Gria2, Grik5, Grk3, Grm6, Gsap, Gsg1l, Gsn, Gstt1, Gtf3c5,
Gtse1, Gzmb, H1f10, Hacd2, Hacd4, Hand1, Havcr2, Hbs1l, Hdac2, Hdac6, Hdac9, Hebp2, Hdc, Hells, Hey1, Hip1, Hk2, Hkdc1, Hmces, Hmga2, Hmgcs1, Hmgn1, Hmgn3, Hmgn5, Hnrnpdl,
Hnrnph1, Hnrnpl, Homer2, Homer3, Hook2, Hoxa10, Hoxa11, Hoxa7, Hpn, Hs3st1, Hs3st5, Hs6st1, Hs6st2, Hsd17b12, Hsf2, Hsp90aa1, Hspa4, Hspa4l, Hspa5, Hspa9, Hspbp1, Htr1b, Htr7, Hycc1, Hyou1,
Icam1, Icos, Id2, Ids, Iffo1, Ifngr2, Ift122, Ift56, Ift57, Ift80, Igf2bp3, Igfbp4, Igfbp5, Igfbp7, Igflr1, Igsf8, Igsf9, Ikzf2, Il10ra, Il12a, Il13, Il13ra1, Il15, Il17ra, Il18rap,
Il1rap, Il1rl1, Il20ra, Il2ra, Il2rg, Il5, Il6, Il6st, Ilf3, Impact, Inhba, Inka1, Inpp1, Inpp4b, Inpp5b, Inppl1, Ipo11, Ipo4, Ipo5, Ipo9, Iqgap2, Irag1, Irak1bp1, Irf2, Irf2bpl,
Irf8, Irs2, Isoc1, Itch, Itga2b, Itga3, Itga5, Itga8, Itgae, Itgb3, Itgb4, Itgb5, Itgb7, Itm2a, Itm2c, Itprid2, Itpripl1, Itsn1, Jade3, Jag2, Jam3, Jmy, Jun, Kank2, Kank3,
Kansl1l, Katnal1, Kazn, Kcne3, Kcng3, Kcnh2, Elk3, Kcnk10, Kcnk2, Kcnk5, Kcnn4, Kctd15, Kctd5, Khdrbs3, Khsrp, KIAA1217, KIAA1958, Kidins220, Kif1c, Kif5c, Kif7, Kifap3, Kifbp, Kirrel3, Klf5,
Klhdc10, Klhl2, Klhl22, Klhl3, Klhl42, Klhl7, Klk8, Klrg2, Kpnb1, Krabd3, Kras, Krit1, Krt9, Ktn1, L3mbtl3, Lamc1, Lamtor3, Lancl1, Laptm4a, Large1, Large2, Larp7, Las1l, Layn, Lgals1,
Lgals9, Lgmn, Lif, Lims1, Lix1, Lix1l, Lmbrd1, Lmna, Lmo7, Lpin2, Lpxn, Lratd2, Lrch3, Lrig3, Lrp1, Lrp12, Lrrc1, Lrrc28, Lrrc3, Lrrc38, Lrrc49, Lrrc70, Lrrc8b, Lrrc8c, Lrrc9,
Lrrfip1, Lrrfip2, Lrrn3, Ltbp1, Ltbp3, Ltbp4, Ltf, Luzp1, Lxn, Lypd6, Lypd6b, Lyset, Lzic, Lzts2, Macroh2a1, Macroh2a2, Mad2l2, Maged1, Maged2, Magi3, Mamdc2, Man1a2, Maoa, Maob, Map1a,
Map3k12, Map3k5, Map3k7, Map4, Map4k4, Map7, Map7d1, Map7d2, Mapk8ip1, Marchf8, Marchf9, Marcksl1, Mark3, Marveld2, Mast2, Mast4, Mat2a, Matn1, Mbd5, Mboat2, Mbtd1, Mc5r, Mchr1, Mcoln2, Mctp2,
Mdfi, Mdfic, Mdga1, Mdm2, Mef2a, Mef2c, Meis2, Hgf, Mettl14, Mettl27, Mex3a, Mex3d, Mfge8, Mgmt, Micu2, Mideas, Miip, Milr1, Mindy2, Mindy3, Mindy4, Mios, Mlec, Mlf2, Mllt3,
Mllt6, Mmp11, Mmp12, Mmp15, Mmp8, Mns1, Mob1b, Mospd2, Mov10, Mpg, Mpp3, Mpzl1, Mrpl16, Ms4a2, Msi2, Msn, Msto1, Mtap, Mtch2, Mtf2, Mtfp1, Mtmr2, Muc13, Myadm, Mycbp2,
Mycn, Myct1, Myef2, Myl6, Myl6b, Myo16, Myo18b, Myo1b, Myo1c, Myo6, Myorg, Nab2, Nabp1, Nalf1, Nasp, Nav1, Nbea, Ncbp1, Ncbp2, Nck2, Nckap1, Nckap1l, Ncs1, Nde1, Ndrg2,
Ndufs3, Nectin3, Nedd4, Nek6, Neo1, Neto2, Neurl3, Nfe2l1, Nfil3, Nfxl1, Ngly1, Nhlrc2, Nhsl1, Nhsl3, Niban1, Niban2, Nid1, Nkg7, Nkx3-1, Nlrp10, Nmnat2, Nmt2, Nnt, Nog, Nol4,
Nop58, Nopchap1, Nos3, Nphp1, Nppb, Nr2c1, Nrbp2, Nrgn, Nrip1, Nrxn3, Nsf, Ntf5, Ntn4, Ntrk1, Nuak1, Nucleolin, Nudt12, Nudt7, Nwd1, Nxpe3, Nxph1, Nxph4, Oaf, Oga, Olfm3,
Oosp1, Ophn1, Id3, Orai2, Orc2, Ormdl3, Osbpl3, Osm, Otub2, Otud4, P2rx4, P2rx7, P2ry1, P3h3, Pacc1, Pacsin3, Padi2, Padi6, Paip2, Pak1ip1, Pak4, Pak6, Pakap, Pald1, Palld,
Papola, Papss2, Paqr8, Pard3, Parp1, Parp12, Parp3, Parp8, Pawr, Pbx2, Pcbd1, Pcbp4, Pcdh1, Pcdh7, Pcdh9, Pcdhb15, Pcgf6, Pcnx1, Pcyt1b, Pde11a, Pde1c, Pde4d, Pdgfra, Pdgfrb, Pdia6,
Pdlim5, Pdpn, Pdrg1, Pdzd4, Pea15a, Pear1, Pebp1, Penk, Pepd, Per1, Perp, Pex11a, Pex5, Pex6, Pgap4, Pglyrp2, Pgrmc1, Pgrmc2, Pheta2, Phlda3, Phldb1, Phlpp1, Phtf1, Phtf2, Pi4k2a,
Pik3c2b, Pik3r3, Pim2, Pip5k1b, Pitpnm2, Pja1, Pkn3, Pkp2, Pla2g7, Plaat3, Plcb3, Plcb4, Plcg1, Plek, Plekha5, Plekha7, Plekhh3, Plekhm3, Plk2, Plp2, Plpbp, Plppr2, Plscr2, Pltp, Plxdc2,
Plxna1, Plxna3, Plxnb1, Plxnb2, Plxnc1, Pmepa1, Pno1, Pogk, Pogz, Pola1, Polr1e, Pou2f1, Pou6f1, Ppa1, Ppard, Ppef1, Ppic, Ppid, Ppm1e, Ppp1r13b, Ppp1r14b, Ppp1r16b, Prag1, Prdm6, Prdx1,
Prdx4, Prickle1, Prkab2, Prkar1a, Prkar2b, Prkd3, Prmt1, Prnp, Procr, Prokr1, Pros1, Prpf40b, Prps2, Prrg4, Prtg, Prune2, Prxl2a, Prxl2c, Psd3, Psmc5, Psmd1, Psmd11, Psmd2, Psmd8, Psrc1,
Ptger3, Ptger4, Ptges, Ptgfrn, Ptk2, Ptms, Ptp4a3, Ptpn14, Ptpn23, Ptpn3, Ptpn9, Ptprcap, Ptprj, Ptprk, Pwwp2a, Tns1, Pycr3, Qpct, Rab11a, Rab11fip2, Rab12, Rab27b, Rab2b, Rab37, Rab38,
Rab39b, Rab40b, Rabep1, Rabgap1, Rabgap1l, Rai14, Rala, Ralgds, Ralgps2, Ramp3, Rap2b, Raph1, Rara, Rarg, Rasa1, Rasa4, Rasal2, Rasgrp3, Rasl11a, Rassf8, Rbbp7, Rbpms, Rbpms2, Rc3h2, Rcn1,
Rcbtb2, Rchy1, Rcn3, Rcor2, Rec8, Reck, Reep5, Relb, Repin1, Rerg, Rev1, Rexo5, Rftn1, Rfx3, Rgmb, Rgs12, Rgs18, Rhbdf2, Rhobtb3, Rigi, Riok2, Ripor1, Rmnd5a, Rnase6, Rnf10,
Rnf13, Rnf141, Rnf149, Rnf150, Rnf180, Rnf227, Rnf24, Ro60, Robo3, Rpgr, Rpgrip1, Rpl5, Rprd1a, Rprd2, Rps27l, Rps6ka2, Rps6ka3, Rps6kb1, Rraga, Rrm2, Rtl5, Rubcnl, Runx2, Rwdd1, Ryr2,
Ryr3, S100a10, S100a4, S100a6, S100a9, S100pbp, Sack1g, Sae1, Sall2, Samd14, Samd4b, Sapcd1, Satb1, Sbk1, Scaper, Sccpdh, Scn3b, Scpep1, Sct, Sdsl, Sec14l2, Sell, Selp, Selplg, Sema4c,
Sema4d, Senp6, Septin3, Serinc5, Serpinb2, Serpinb7, Serpine2, Serpinf1, Serpini1, Sertad1, Sesn2, Setd7, Aig1, Sfmbt2, Sgcb, Sgk1, Sgk3, Sgms1, Sgpl1, Spp1, Sgsm2, Sgtb, Sh2b2, Sh2b3, Sh2d3c,
Sh3bgrl2, Sh3glb1, Shank1, Shank3, She, Shfl, Shox2, Shroom3, Siglec1, Sigmar1, Sinhcaf, Skic3, Skil, Skp2, Slain1, Slamf1, Slc12a2, Slc12a7, Slc15a3, Slc16a1, Slc16a10, Slc19a2, Slc22a3, Slc23a2, Slc24a3,
Slc25a23, Slc29a1, Slc30a2, Slc30a4, Slc30a9, Slc35b1, Slc35b4, Slc35d1, Slc35f2, Slc37a3, Slc39a10, Slc39a14, Slc39a8, Slc3a2, Slc40a1, Slc44a1, Slc44a2, Slc45a3, Slc46a3, Slc4a7, Slc4a8, Slc7a5, Slc7a6, Slc7a8, Slc9a9,
Slco5a1, Sltm, Smad1, Smad5, Smad6, Smarcc1, Smarcd1, Smim30, Smoc2, Smo, Smox, Smug1, Smurf1, Smurf2, Snai2, Snd1, Snx24, Snx27, Snx3, Snx30, Socs1, Socs2, Socs5, Sorbs3, Sox12, Sox13,
Sox5, Spag9, Sparc, Spart, Spata18, Spata6, Spats2, Specc1, Speg, Spin4, Spint1, Spire1, Spmip11, Spns2, Spock2, Sppl3, Spred1, Spry2, Spry4, Spryd7, Src, Srprb, Srsf9, Ss18, Ssbp1,
Ssbp2, Ssh2, St3gal5, St6gal1, St8sia6, Stab1, Stap1, Stard3nl, Stat3, Stau1, Stim2, Stk39, Stn1, Ston1, Ston2, Strbp, Strn4, Stx1a, Stx3, Stxbp1, Stxbp4, Suco, Sulf2, Sv2a, Syde2,
Syngap1, Syt11, Sytl3, Sytl5, Tab2, Tacc1, Tada1, Taf4b, Tal1, Tamalin, Tanc1, Tbc1d22b, Tbc1d4, Tbx21, Me1, Tcf24, Tcf7l2, Tdrd3, Tdrp, Tef, Tenm3, Polk, Tert, Tes, Tespa1,
Tet1, Tfe3, Tgm1, Tgm3, Thbd, Thbs2, Thsd1, Thsd7a, Tie1, Timcc, Tjp1, Tjp2, Tlcd4, Tle3, Tle4, Tll1, Tln2, Tlnrd1, Tlr5, Tlr7, Tlx1, Tmco1, Tmed8, Tmeff1, Tmem109,
Tmem135, Tmem151b, Tmem176a, Tmem176b, Tmem184c, Tmem209, Tmem231, Tmem243, Tmem268, Tmem43, Tmem44, Tmem51, Tmem59, Tmem63b, Tmem64, Tmem70, Tmem9, Tmsb10, Tmtc2, Tmx2, Tnc, Tnfaip1, Tnfaip6, Tnfrsf10b, Tnfrsf12a,
Tnfrsf19, Tnfrsf25, Tnfsf11, Tnfsf13b, Tnfsf4, Tnfsf9, Tnik, Tnks2, Tnni1, Tnxb, Tom1l1, Tor1aip2, Lcp1, Tpm1, Tpm4, Tpsg1, Tpst1, Traf4, Trim13, Trim24, Trim35, Trim44, Trim56, Trim62, Trim66,
Trmt10a, Tro, Trp53i11, Trps1, Trpv2, Tsc22d1, Tsc22d2, Tsen34, Tshz2, Tspan13, Tspan2, Tspo, Tspyl2, Ttc28, Ttc3, Ttc9, Ttyh2, Tubb6, Tulp4, Twist1, Twsg1, Txndc16, Txndc5, Tyms, Uba1, Uba2,
Ube2l6, Ube2o, Ube3c, Ubqln2, Ubr1, Ubr3, Ubr7, Uchl3, Ugdh, Unc119b, Unc5c, Upk1b, Usp11, Usp12, Usp25, Usp40, Usp49, Usp53, Usp6nl, Ust, Utp18, Utp20, Vamp5, Vangl2, Vash1,
Vim, Vkorc1l1, Vmp1, Vps37b, Vps54, Vps8, Vsig10, Wdr13, Wdr43, Wdr45b, Wdr47, Wdr59, Wdr6, Wdr74, Wdr77, Whrn, Wipi1, Wnt10b, Wnt2, Wsb1, Wsb2, Wt1, Wwc2, Wwtr1, Xpc,
Xpot, YAE1, Ypel1, Ywhaq, Zbtb26, Zbtb46, Zdhhc12, Zdhhc17, Zdhhc23, Zfp2, Zfp219, Zfp280c, Zfp280d, Zfp354c, Zfp365, Zfp367, Zfp36l2, Zfp37, Zfp385a, Zfp385b, Zfp385c, Zfp428, Zfp445, Zfp467, Zfp503,
Zfp521, Zfp579, Zfp664, Zfp703, Zfp706, Zfp711, Zfp827, Zfp91, Zfpm1, Zfta, Zhx3, Zkscan8, Zmat3, Zmynd19, Zscan21, Zswim4, Zswim7
